CB-13-WC72_10uM
Homo sapiens, Harmonizome dataset NIBR DRUG-seq U2OS MoA Box Gene Expression Profiles

Dose=10uM (Novartis)

Set type: drug perturbation
Association: gene-drug perturbation associations by differential expression of gene following drug perturbation
Measurement: gene expression by RNA-seq

Increased expression (5):
- IFI27L2 (interferon alpha inducible protein 27 like 2)
- RPL37A (ribosomal protein L37a)
- RNF181 (ring finger protein 181)
- GNA12 (G protein subunit alpha 12)
- PPDPF (pancreatic progenitor cell differentiation and proliferation factor)

Decreased expression (6):
PRPF40B, ZCRB1, MROH1, CFH, SRSF6, TRMT5
